Set: BRD-K02708799_GSK-1059615_MCF7_24_h_0.12_um
Species: Homo sapiens
Database: Harmonizome dataset LINCS L1000 CMAP Signatures of Differentially Expressed Genes for Small Molecules
Set type: small molecule perturbation
Association: gene-small molecule associations by differential expression of gene following small molecule perturbation
Measurement: gene expression by L1000 assay

Increased expression (131):
PERP, SERPINB5, MT1H, ATP9A, MT1E, WLS, PLAT, EIF1AX, ASS1, ERBB2, NDRG1, EPS8, AKR7A2, NMU, VAMP1, CFI, GAS1, CLEC2B, PALLD, ALCAM, MAP4K4, TXNIP, GSTM3, CLU, GNB5,
CCNG2, KRT17, ITGB5, TPBG, PPIC, IFI16, CXCL14, TFPI2, SMAD3, CRISP3, COL11A1, ABLIM1, RAI2, THBS1, APPBP2, EGR1, ZFPM2, CAMK2N1, COL18A1, TCFL5, PPBP, MT2A, HOXB7, TBC1D4, LCN2,
ST6GALNAC2, VIM, SERPINB3, RBKS, DST, 1060P11.3, LXN, GOLGA8A, AQP3, KLF4, RAB31, CXADR, CTSK, CDK5RAP3, COLEC12, CSGALNACT1, TNS3, CXCL9, IFI27, EGFR, STON1, SPINK2, TSPAN4, RAP2A, SLC38A1,
S100A2, AREG, FN1, TRIM29, ATMIN, GPNMB, GOLGA8B, SELENOP, IFITM1, ZMYM2, MDFIC, TMT1A, MYO6, H1-2, PCBP2, BNIP3L, VCAN, CCN2, CASP10, SHB, IGFBP7, CTSB, COPS7A, ADIRF, MT1X,
F3, SAT1, VGLL4, THBS2, S100A7, MYC, NR4A2, MMRN1, SLC6A14, PDZK1IP1, MT1G, RNASE1, MYOF, IL13RA1, AMIGO2, IFRD2, DDX17, BHLHE41, TRIM2, FOSB, LY96, RIN2, IGF1R, GREM1, OLFM1,
RPL31, TNFRSF11B, FHL2, MXI1, HSD17B11, MMP7

Decreased expression (73):
- ABCB6 (ATP binding cassette subfamily B member 6 (LAN blood group))
- ACOT7 (acyl-CoA thioesterase 7)
- AGT (angiotensinogen)
- AK1 (adenylate kinase 1)
- AKR1C1 (aldo-keto reductase family 1 member C1)
- AKR1C2 (aldo-keto reductase family 1 member C2)
- ALDH3A2 (aldehyde dehydrogenase 3 family member A2)
- ALDOA (aldolase, fructose-bisphosphate A)
- CA2 (carbonic anhydrase 2)
- CALM1 (calmodulin 1)
- CAPN2 (calpain 2)
- COX7A1 (cytochrome c oxidase subunit 7A1)
- CPA3 (carboxypeptidase A3)
- CYP2B7P (cytochrome P450 family 2 subfamily B member 7, pseudogene)
- DHCR7 (7-dehydrocholesterol reductase)
- DKK1 (dickkopf Wnt signaling pathway inhibitor 1)
- DLK1 (delta like non-canonical Notch ligand 1)
- EIF5 (eukaryotic translation initiation factor 5)
- ELF5 (E74 like ETS transcription factor 5)
- ENO1 (enolase 1)
- ENPP2 (ectonucleotide pyrophosphatase/phosphodiesterase 2)
- EPCAM (epithelial cell adhesion molecule)
- EREG (epiregulin)
- FABP5 (fatty acid binding protein 5)
- FTH1 (ferritin heavy chain 1)
- GCLM (glutamate-cysteine ligase modifier subunit)
- GPM6B (glycoprotein M6B)
- GPX3 (glutathione peroxidase 3)
- GRWD1 (glutamate rich WD repeat containing 1)
- GSTA1 (glutathione S-transferase alpha 1)
- HEY1 (hes related family bHLH transcription factor with YRPW motif 1)
- HMGCS1 (3-hydroxy-3-methylglutaryl-CoA synthase 1)
- HOXB2 (homeobox B2)
- IGHM (immunoglobulin heavy constant mu)
- KAZN (kazrin, periplakin interacting protein)
- KIT (KIT proto-oncogene, receptor tyrosine kinase)
- LTF (lactotransferrin)
- MAGEA12 (MAGE family member A12)
- MAGEA3 (MAGE family member A3)
- MAGEA6 (MAGE family member A6)
- MAPKAPK3 (MAPK activated protein kinase 3)
- ME1 (malic enzyme 1)
- MGAM (maltase-glucoamylase)
- NAT1 (N-acetyltransferase 1)
- NFE2L2 (NFE2 like bZIP transcription factor 2)
- PDZK1 (PDZ domain containing 1)
- PEG10 (paternally expressed 10)
- PGC (progastricsin)
- PIR (pirin)
- PLPP1 (phospholipid phosphatase 1)
- PLPP3 (phospholipid phosphatase 3)
- PRKCZ (protein kinase C zeta)
- PRPF4 (pre-mRNA splicing tri-snRNP complex factor PRPF4)
- PTGDS (prostaglandin D2 synthase)
- PTX3 (pentraxin 3)
- RBP1 (retinol binding protein 1)
- RCAN1 (regulator of calcineurin 1)
- RGS1 (regulator of G protein signaling 1)
- RRS1 (regulator of ribosome synthesis 1)
- SACM1L (SAC1 like phosphatidylinositide phosphatase)
- SLC35A3 (solute carrier family 35 member A3)
- SRSF3 (serine and arginine rich splicing factor 3)
- TARS1 (threonyl-tRNA synthetase 1)
- TCF7L2 (transcription factor 7 like 2)
- TIMP3 (TIMP metallopeptidase inhibitor 3)
- TNC (tenascin C)
- TPD52 (tumor protein D52)
- TPPP3 (tubulin polymerization promoting protein family member 3)
- TSPYL5 (TSPY like 5)
- TYMS (thymidylate synthetase)
- VDAC1 (voltage dependent anion channel 1)
- YWHAZ (tyrosine 3-monooxygenase/tryptophan 5-monooxygenase activation protein zeta)
- ZSCAN18 (zinc finger and SCAN domain containing 18)
